Set: CRCGN010_HEPG2_24H:K23
Species: Homo sapiens
Database: Harmonizome dataset Carcinogenome Chemical Perturbation Carcinogenicity Signatures
Description: p,p'-dichlorodiphenyl sulfone 2.52 um perturbation at 24 h in HEPG2 (Carcinogenome)
Set type: small molecule perturbation
Association: gene-small molecule perturbation associations by differential expression of gene following small molecule perturbation
Measurement: gene expression by L1000 assay

Increased expression (36):
- RPP38 (ribonuclease P/MRP subunit p38)
- STIMATE (STIM activating enhancer)
- CSK (C-terminal Src kinase)
- NR1H2 (nuclear receptor subfamily 1 group H member 2)
- EPHB2 (EPH receptor B2)
- PPARG (peroxisome proliferator activated receptor gamma)
- LCN2 (lipocalin 2)
- HERC6 (HECT and RLD domain containing E3 ubiquitin protein ligase family member 6)
- NOSIP (nitric oxide synthase interacting protein)
- TAC4 (tachykinin precursor 4)
- CXCL2 (C-X-C motif chemokine ligand 2)
- MAMLD1 (mastermind like domain containing 1)
- MEST (mesoderm specific transcript)
- P4HTM (prolyl 4-hydroxylase, transmembrane)
- CYCS (cytochrome c, somatic)
- SNAP25 (synaptosome associated protein 25)
- TIMM17B (translocase of inner mitochondrial membrane 17B)
- KCNK1 (potassium two pore domain channel subfamily K member 1)
- E2F2 (E2F transcription factor 2)
- GSTZ1 (glutathione S-transferase zeta 1)
- IKZF1 (IKAROS family zinc finger 1)
- HEBP1 (heme binding protein 1)
- NOTCH1 (notch receptor 1)
- CEMIP2 (cell migration inducing hyaluronidase 2)
- SMARCD2 (SWI/SNF related BAF chromatin remodeling complex subunit D2)
- FAM171A1 (family with sequence similarity 171 member A1)
- SCRN1 (secernin 1)
- CHMP6 (charged multivesicular body protein 6)
- AFM (afamin)
- HLA-DRA (major histocompatibility complex, class II, DR alpha)
- SLC27A3 (solute carrier family 27 member 3)
- CAV3 (caveolin 3)
- ZNF93 (zinc finger protein 93)
- WNT10B (Wnt family member 10B)
- IKBKE (inhibitor of nuclear factor kappa B kinase subunit epsilon)
- MOG (myelin oligodendrocyte glycoprotein)

Decreased expression (32):
ST6GALNAC2 CCNB2 CASP7 HMGCS1 TARBP1 CDC25B COG7 TLR4 IARS2 FASTKD5 ARID5B HERPUD1 MAPK13 SLC7A5 TUBB6 PCNA WDR7 ITFG1 KDM3A DNTTIP2 LDHD ITGB1BP1 RAI14 DDX3Y TCTN1
VDAC1 MAP4K4 TLCD3A ARL2BP RGS2 IDH1 CRELD2
